Set: Calcified Bicuspid Tricuspid Tav GSE76717 1
Species: Homo sapiens
Database: Enrichr library RNAseq Automatic GEO Signatures Human
Study: GSE76717
Set type: genes differentially expressed between conditions of a GEO RNA-seq study

Up-regulated or higher (250):
PARP15, CETP, FCGR3B, SLAMF1, INHBA, VDR, PTPN7, KCNJ15, HIP1, AHNAK2, FCMR, GPR68, MYO1E, LYN, AMACR, MYO10, CHST1, SYT12, TUBB3, GPR85, DENND1C, PLEK2, SEZ6L2, PCDH1, ATXN1,
SULF1, CD3D, MOXD1, CBLN4, KRT17, TDO2, GALNT3, CXCL12, PLEKHN1, PLAU, IGLC2, LRRC15, TNFSF11, LIMK2, FAP, SPP1, MMP11, KIF21B, CD247, SCML4, CD53, SLC2A5, ANKRD10, DDB2, ARHGDIB,
PLAUR, RUNX2, MARCHF1, LURAP1L, CD6, IGKV2-30, CBX8, SCG2, IGHG3, CDKN2A, TLR8, CEMIP, NECTIN4, NXPH4, MICAL2, ADARB1, IGSF21, ENPP2, COL11A1, CCR7, DIRAS1, CDKN2B, ANGPT2, COL10A1, TBC1D2,
FCGR1A, ELAPOR2, FNDC1, NELL2, SLAMF7, FCGR1BP, LOXL2, PXDN, RGS4, IGHV6-1, NBL1, IGHG2, LINGO1, DUSP14, MTCL1, TLR7, TCHH, DNAJC22, ARL4C, LRRC8E, LUM, TSPAN11, PLEKHG1, FN1, EPS8L2,
IGHG1, CDH6, CD22, KRT16, TNFAIP6, MFAP5, SUGCT, AUTS2, FAT1, KRT14, SMPDL3B, ADAMTS12, MXRA5, STX1A, RASAL3, IBSP, PYHIN1, IGHV3-74, IL7R, A2M, CD2, NUAK1, MMP9, TSPAN15, IGFBP1,
LYPD1, THY1, FCGR3A, SIPA1L2, ZBP1, OSBPL3, CA12, ESM1, ITK, OSBPL10, C4BPB, FYB1, COL15A1, EFNB3, KCNC3, SPOCD1, IGKC, PRSS35, AFAP1, SPRED3, COXFA4L2, TBC1D10C, ITGAL, TRAM2, UNC5B,
CACNB3, CD72, SLC12A8, FGF1, CD3E, SLC6A6, SLC7A6, RUNX1, SP140, APBA2, SLC17A9, GUCY1B1, LRRC32, ACAN, EPS8L1, SH3KBP1, CDH11, EDNRA, AL589743.1, IL21R, CCDC9B, CLTCL1, IGHV1-24, GSC, ADAMDEC1,
ITGA11, KCNN4, NID1, ADAMTS14, TENM4, FHL2, APCDD1L, KCNQ3, MAP3K7CL, STAT2, CTHRC1, PLPPR4, PRKY, MC1R, NOTCH3, CRABP2, STMN2, SYNJ2, SCUBE2, NTM, COL4A2, DOCK10, DMP1, CPZ, SLPI,
FCGR1CP, PIM2, CDK6, GIPC3, TMEM200A, FCN3, BGLAP, KRT18, LSP1, SLC44A3-AS1, JAG2, DIO2, F2RL1, INKA2, CLDN14, HOPX, FRMD4B, LHX6, ARHGEF3, PHLDA2, CRHBP, GOLGA7B, SAMD10, GPX8, RNF19B,
PLEKHS1, HLA-DRA, PTPRC, TRAC, N4BP3, CARD11, CBX4, DCBLD1, THBS2, COL4A1, FHOD1, EVL, TRAF3IP3, GUCY1A1, KCNE4, ADAM28, SLC20A1, GLI3, PTGER4, ACE, MICALL2, LZTS1, IL2RB, CREB3L1, COL8A1

Down-regulated or lower (250):
ACADL, ACSF2, ADAMTS15, ADCYAP1R1, ADRB1, AKAP19, ALDH2, ALDH3A1, ANGPTL4, ANGPTL7, ANKFN1, APOA1, AQP7, ARL14EP, ASTN1, ATOH8, ATP1A2, ATP1B1, ATRNL1, BAIAP2, BAMBI, BCAR3, BCRP2, BEX2, BEX3,
BMX, BOC, C19orf12, C1orf21, C6, C8orf88, CADM2, CADM4, CASD1, CASTOR1, CAV1, CBLN1, CCBE1, CCDC69, CD320, CECR2, CHODL, CHPT1, CHST7, CITED4, CKS1B, CLDN10, CLEC3B, CMTM5, CNTFR,
COCH, COL4A3, COL4A4, COL6A6, COL9A1, COX7A1, CSDC2, CTF1, CYB5A, CYGB, CYSTM1, DHODH, DIPK2A, DNAL4, DPP6, DPY19L2, DRP2, ECH1, ECI1, EGLN1, EHBP1, EIF5AL1, EPB41L4B, EPB41L5, EPHB6,
ESR1, ETFB, FAHD2A, FAHD2B, FAHD2CP, FAM107A, FAM221A, FAM241B, FBXO2, FGFR4, FKBP9P1, FLCN, FOLH1, FOLR1, FOXO1, FP325317.1, FUNDC2, FXYD1, GNE, GPBAR1, GPM6A, GPM6B, GPR12, GPR27, GRIK3,
GRIK5, GSPT2, GSTP1, HAND2, HAS2, HIF3A, HIPK2, HMGCLL1, HOGA1, HPD, HPR, HSD17B14, HTR4, IFT122, IGFN1, IGSF1, IGSF10, IGSF11, IL11RA, IL17D, IRS1, IRS2, IRX3, ITSN1, KIF1A,
KIF5C, LCN12, LNP1, LONRF2, LRATD2, LTC4S, LYPD6, LYRM1, LYRM7, MAOA, MAP6, MAPT, MED30, MGST1, MORN1, MTCL3, MTURN, MYH14, MYOC, MYORG, NAALAD2, NAP1L2, NBEA, NCAM1, NDRG4,
NPAS3, NPR1, NQO1, NSG1, NYAP1, P2RX6, PAIP2, PAX7, PDE3B, PDE4D, PDE7B, PDK4, PGAP4, PHEX, PID1, PIR, PKP2, PLAAT3, PLAC9, PLCH1, PLEKHA6, PLLP, PLPP3, PLXNA4, PNMA6A,
PNMT, PPM1H, PPP1R1B, PPP1R9A, PRCD, PRDX2, PRDX6, PRIMA1, PRKAR2B, PRLR, PRRG4, PTGDS, PTPRG, QPRT, RANGRF, RAPSN, RBMS3, RBP1, RELN, RHOBTB3, RHOQ, RHOU, RIC3, RIMS4, RND2,
RPP25L, SAMD12, SCARA5, SGSM1, SH3RF2, SHC4, SLC16A12, SLC16A9, SLC1A7, SLC22A17, SLC6A4, SLC7A4, SLITRK5, SMIM10L2A, SOCS2, SOD1, SORCS1, SPAG16, SPART, SSPOP, SURF6, TBX20, TCEAL6, TECTA, TENM3,
TLCD4, TLE2, TLN2, TM7SF2, TMEM100, TMEM132C, TMEM192, TMEM245, TMEM38A, TPPP, TRHDE, TRPM3, TSPAN7, TSPYL5, TST, TTYH1, TUBB4A, TXNRD1, UST, VAMP5, VIPR2, VTN, WFIKKN2, WIF1, ZNRF3
